MYL6
Homo sapiens, CM4AI KOLF21J CRISPRi Gene Perturbation Atlas, Harmonizome

Up-regulated genes (260):
ABCA13, ABCA9, ACOT12, ADAM7, ADGRG3, AIPL1, ALPK2, AMBP, ANAPC4, ANKRD34A, AOC1, ARHGAP40, ARR3, ARRDC2, ASB9, ASGR2, ATE1, ATOH8, ATP13A5, ATP6V1G2, ATP8B4, B4GALT5, BAAT, BAHCC1, BMP8B,
BMS1, BPI, BTNL2, BTNL3, C1orf162, C1orf167, C1QTNF12, C20orf204, C2CD4A, C3AR1, C3orf49, CA3, CACNA2D4, CALCA, CALHM1, CARD6, CASR, CCDC13, CCDC27, CCN3, CCNO, CD7, CDCP2, CEP152, CFAP206,
CFAP90, CHD9, CHRM2, CHRNB2, CHST5, CHTF8, CMTM2, COPZ2, COX20, CPHXL, CPSF4L, CPT1B, CRB2, CRIP2, CRYGB, CSF1, CTSO, CTXND1, CXCL9, CXCR6, CYP2D6, CYTIP, DENND6B, DLX3, DNAI2,
DNAJB7, DNAJC21, DNAJC5B, DOK7, DQX1, DTNBP1, DUXB, ECE2, EGR1, ELMOD1, ERICH6B, EXOSC9, FAM131C, FAM178B, FAM9B, FCMR, FCRLB, FLACC1, FNDC3B, FOXE3, FPR2, FUT3, FYB1, GAPDHS, GBX1,
GEMIN2, GFRAL, GLRA2, GLYAT, GMNC, GOLGA6B, GP1BB, GP5, GPER1, GPR78, GPRASP1, GRAP2, GRK7, GUCY2F, GZMM, H2BC18, HCRTR2, HEY1, HORMAD1, HPGDS, HUS1B, IDI2, IFI6, IGFBP4, IGFL4,
IGSF6, ILDR2, INHA, IRF7, KCNA6, KCNV1, KLHL1, KLHL35, KRTAP5-11, KY, LDHAL6B, LGI1, LIMA1, LOC124900192, LRCH1, LRRC73, LRRN4, LRRTM2, MAB21L1, MLANA, MON1B, MSANTD3, MSX2, MTMR11, MYCT1,
NARS1, NCR3, NHLRC4, NLRP3, NMBR, NME5, NOS2, NPM2, NPTN, NR1D1, NRTN, OCA2, OLIG1, OR2AJ1, OR2B6, OR2L2, OTOF, OTX1, OXT, PASD1, PCDHA11, PCDHGA9, PDZD4, PDZRN4, PHLDA1,
PIRT, PKD2L2, PLEKHA3, POM121L2, PRKAA2, PRKAG2, PRPF40B, PRRT4, PSME3IP1, PTAFR, PTPRQ, RAB36, RASIP1, RBBP8NL, REN, RFPL3, RGS4, RNF13, RPA4, RPS6KC1, RUNX1T1, S100A1, S100G, S1PR1, SCN7A,
SFN, SGCA, SGCG, SIGLEC15, SIK3, SKOR2, SLC13A3, SLC16A11, SLC2A9, SLC6A17, SMC5, SMIM17, SND1, SOX21, SP5, SPINK14, SPINT3, SPRN, SPTY2D1, STAT5B, STXBP3, SVEP1, TCP11X2, TECTA, TEKTIP1,
TEX35, TEX48, TFAP2A, TFPI, THBD, THPO, THSD8, TMPRSS15, TMT1B, TOR1AIP2, TRHR, TRIB3, TRIM72, TRIM73, TRPV5, TRPV6, TSGA13, TSKS, TSPAN5, TTF1, TUBB1, UBQLNL, UCP3, VSX2, WNT16,
WNT3, WWP2, XRN1, ZFP2, ZMYND12, ZNF311, ZNF324, ZNF471, ZNF792, ZNF804B
